# Expression In Cerebrum Of 18 Wk R6/1 HD Mice GSE3621

Organism: Homo sapiens
Source: Enrichr library HDSigDB Human 2021
Set type: gene signatures collected for Huntington's disease research
Resource: https://www.hdinhd.org/

Genes (399):
ABCA1 ABCA8 ABI3BP ACTN2 ACVR1C ADAMTS18 ADAMTS3 ADCY5 ADGRB2 ADORA2A AGT AIFM3 AK5 AKAP5 ALDOC ALOX12B ANGPT1 ANKRD33B ANKRD63 APOD ARC ARG2 ARHGAP32 ARHGEF17 ARHGEF7
ARMC8 ARMCX5-GPRASP2 ARPP19 ARPP21 ASB11 ATAD2B ATP2B1 AVP BAG2 BAIAP2 BBLN BCL11B BDNF BHLHE40 BRCA1 BSN C1QL2 CA11 CA12 CA2 CABP1 CACNA2D3 CACNB1 CACNG3 CAMK1G
CAMK2A CAMKK2 CAMKV CAPN3 CATSPERZ CBX4 CCDC3 CCK CCKBR CCL25 CCN2 CCNI CDK5R1 CENPW CEP170 CFAP300 CHDH CHN1 CIDEA CLMN CNIH2 CNTN6 COCH COL19A1 COL1A2
COL3A1 COL4A5 COL6A1 COL9A3 CPLX2 CPLX3 CPNE7 CPNE9 CRACDL CREBZF CRH CRHBP CRIP2 CRYM CTXN1 CXCL14 CYP46A1 DAAM1 DCLK1 DDIT4L DDN DGKB DGKZ DIO2 DKKL1
DLG4 DLGAP1 DLGAP2 DMKN DNAH1 DNAI1 DOC2A DPF1 DRD1 DRD2 DUSP14 DUSP18 ECEL1 EGR2 EGR3 ELAPOR1 ELOVL2 ENC1 EPOP ERC2 ETNK1 ETNPPL ETV5 EXTL1 FAM131A
FANCD2 FBXW7 FOSL2 GALNTL6 GLUL GNG7 GP1BB GPR6 GPR83 GPR88 GPRASP2 GRM3 GRP GSG1L GUF1 H2AC4 H2AC8 HABP4 HLF HOMER1 HPCA HRH3 HRK HS3ST2 HSPA1A
HSPA1B HTR1A IDO1 IER5 IER5L IFIT3 IGFBP4 IGFBP5 IL33 IL6ST INF2 INSL5 IQGAP2 IRF7 IRF9 ITIH3 ITPKA KALRN KCNB1 KCNH3 KCNIP2 KCNIP3 KCNJ9 KCNMA1 KCNQ5
KCNV1 KCTD1 KCTD16 KCTD4 KIF13A KLF10 LAMP5 LCMT2 LEMD1 LIMD2 LIN7B LINGO1 LMO4 LPL LYPD1 LYRM4 LZTS3 MALAT1 MARCKS MAST3 MATN2 MDFIC2 MEF2C MEI1 MEIS1
MOXD1 MPRIP MRI1 MTREX MTRR MYH6 MYH7 MYL4 MYO5B NAB2 NCOR1 NECAB2 NECAB3 NEDD4L NETO1 NEUROD6 NFE2L3 NGEF NLK NMI NNAT NOS1AP NPAS2 NPPC NPTXR
NPY NPY2R NR4A2 NRN1 NWD2 OASL2P ONECUT2 OTOF OVGP1 OXT PAMR1 PARP12 PAX6 PCP4 PCSK2 PDE10A PDE1B PDE7B PDLIM7 PDP1 PDYN PDZD2 PENK PEX6 PHKG1
PHYHIP PITPNC1 PITPNM2 PKP2 PLEKHG1 PLK5 PLPP6 PLXNA2 PLXND1 PMCH PMCHL1 PMCHL2 PMEPA1 POLR2A PPP1R1A PPP1R1B PPP3CA PPP6R3 PRADC1 PRKCB PRKCD PRKCE PRKCG PRKG2 PRXL2C
PSD PSRC1 PTGS2 PTHLH PTK2B PTPN5 QRFPR R3HDM1 RAB3C RAMP3 RASD1 RASD2 RASGEF1B RASGRF2 RASGRP1 RASGRP2 RASL10A RBIS RBM28 RERG RGS11 RGS13 RGS14 RGS16 RGS2
RGS20 RGS4 RGS9 RHBDL3 RHOBTB2 RHPN2 RHPN2P1 RILPL1 RIN1 RNPEP ROCK1 RSKR RSPH10B RSPH10B2 RSPO2 RTP4 RUFY3 RXRG RYR1 S100B SAMD14 SCN4B SCN9A SDK2 SDR39U1
SEC14L1 SEMA4A SEMA7A SEPTIN5 SFMBT2 SH2D5 SHANK3 SIN3B SIPA1L1 SLC1A2 SLC39A2 SLC45A3 SLC6A11 SLC6A2 SLC6A3 SMOC2 SPAG5 SPINK8 SSBP4 SST SSTR2 SSTR4 STARD8 STAT1 SYNDIG1L
SYNE1 SYNPO SYT17 SYT6 SYT7 TAC3 TACC1 TAFA1 TAMALIN TCERG1 TJP2 TLE2 TM2D2 TM6SF2 TMEM121B TMPRSS5 TNNC1 TNNT1 TRMT6 TRPC6 TSPAN5 TTC14 TTYH1 TYRO3 USP18
USP41P USP48 VIM VIP VXN WFS1 WIPF3 XAF1 XPO4 ZC2HC1A ZIC3 ZMAT4 ZMYND8 ZNF107 ZNF208 ZNF274 ZNF426 ZNF493 ZNF592 ZNF600 ZNF729 ZNF880 ZNF91 ZNF99

Study: GSE3621
